Genes Down-Regulated In Expression In Quadriceps Muscle Of HSALR 20B Myotonic Dystrophy Mice (MOE430B Array) GSE14691
Homo sapiens, Enrichr library HDSigDB Human 2021

Study: GSE14691
Set type: gene signatures collected for Huntington's disease research
Resource: https://www.hdinhd.org/

Genes (253):
RFESD, NBDY, KCTD6, LRRC8C, TPGS2, CNIH4, SMAD3, RASAL2, LRRC39, HECA, URGCP, NR3C1, DPP9, NUP42, DCAF5, GSPT1, KIF1C, PGM2L1, GUCY1A1, STXBP5, PIKFYVE, KCNQ4, TECPR2, TPPP, TMCC3,
NR2F1, PLCD4, FAM78A, GPR146, KIAA1958, PRKAB2, AGPAT3, IDS, MSRB3, MPRIP, ACBD4, BTBD3, RNMT, VPS33A, PRPF4, KCNF1, ALG10B, ZSWIM6, C2CD2, CCDC47, AP4E1, PCGF3, TTLL4, UBR3, GPD2,
LGR4, POFUT1, CHM, FNDC5, SMIM14, MAF, DDR2, TMEM143, PARD3, CRYZL1, LINGO3, CDC73, C2, PLIN5, PKN2, AFAP1, ARL4A, ZMYM2, AHCTF1, ADGRF5, SERINC3, FILIP1L, GPIHBP1, RORA, MAOB,
SYNCRIP, SLC45A4, FHIP2A, EIF1AX, PRKCE, UBE2N, EHD2, MAIP1, GPT2, ATP8A1, RRM2B, ASRGL1, LONRF1, APPL1, KDM6B, RNF11, SPOPL, NR2F2, HOXC10, ARHGAP29, ERMP1, FHOD1, TSC22D2, CCPG1, DLC1,
SP100, PHF20L1, ABCD2, FAM168A, ZBTB41, CD300LG, TDRD3, HOOK1, CALM1, SLC27A1, VPS13D, SORBS2, CDK19, VEZF1, ADCY9, FAM149B1, EMC1, ZFHX3, ALDH5A1, RHOBTB1, NUFIP2, UBE2NL, SLC60A2, SMURF2, PDS5B,
CYB5D2, SMOX, HIPK2, MED25, CHD1, SEC24A, OBSCN, LGI2, KCNMA1, SLC16A10, TMEM120A, RGMB, DIAPH2, SP140, PC, CAMK2A, PDP1, ATP11C, GPCPD1, ECPAS, EGFLAM, MKLN1, IKBKG, PRKCH, SLC9A6,
OPTN, JCAD, ARMC8, VGLL3, SLC9A2, ANKLE2, ZDHHC3, MZT1, CAVIN2, HNRNPD, SEMA3G, KLHL8, LPAR6, KIAA0930, WNT9A, CDH4, RICTOR, DDIT4L, ATP2B1, PRPF40A, TRABD2B, PPARA, PSIP1, NIN, OCIAD2,
TMED5, SDF4, AGA, CAMSAP1, SUCO, STXBP4, ACSL3, RABGAP1L, SC5D, PTPRB, TIGAR, METTL21EP, BTAF1, LSM14A, DCUN1D2, ENHO, PDE12, KCNG4, DHDH, TRNP1, EIF1AY, MRLN, RMDN1, MMRN2, TRAPPC6B,
STRBP, CDC14A, TM9SF3, NEDD4L, XTBD1, ZNF467, BICD2, UBE2V2, PPM1F, XPOT, RBFOX1, MAOA, SEC23IP, ZFAND3, SIK2, CRTC2, ADGRL2, ERLEC1, ALS2CL, ARCN1, YIPF6, ARID2, MAN1A2, WWOX, ALG10,
AMOTL1, RSF1, IGF1, S1PR3, FASTKD3, LRTM1, LY6E, FBXL17, NMRK2, ATL2, HOMER1, ZDHHC18, TMTC1, PIAS2, FBXO31, SP140L, TTLL7, TMCC1, JAG1, MIB1, TMEM64, RAB3IP, DYRK2, OSBPL6, NRP1,
TENM3, PPFIA1, PLAAT3
